Ethambutol-998 mg/kg in CMC-Rat-Kidney-3d
Rattus norvegicus, Enrichr library DrugMatrix

Set type: genes differentially expressed in rat or human cells and tissues after a compound
Resource: https://ntp.niehs.nih.gov/drugmatrix/

Up-regulated or higher (299):
Slco1a1, Clk4, Slc15a1, Slc25a4, Vps25, Churc1, Kgd4, Ndufs2, Mrps23, Tm9sf2, HIAT1, Egfl8, Cisd1, Pef1, Phb2, Psma5, Rnf139, Bbs2, Bckdhb, Ciao2b, Pfdn2, Cops4, Popdc2, Hrg, Gsta2,
Tmem116, Inmt, Mrpl28, C1h11orf58, Itpa, Mat2b, Ankrd13c, Mcrip2, Sike1, Tfam, Hnrnpm, Psmb4, Sdhb, Ubl3, Usp18, Cndp1, Ndufs6, Sult1a1, Brk1, Eif5, Zfand6, Crym, Sptlc1, Acat1, Ncbp1,
Chd1l, Tmed7, Psmb3, Rida, Dstn, Clns1a, Gucy1b2, Enpep, Rpl13a, Inhbe, Erlin1, Slc2a5, Gclm, Tns1, Lactb2, Nit2, Rnpc3, Selenoh, Kifc1, Lypla1, Calb1, Nfe2l2, Adora3, Exosc4, Mrps33,
Sft2d1, Hao2, Bola1, C5h1orf210, Pccb, Slco1a8, Cdc50a, Amfr, Iah1, Rdh16, Grhpr, Maf1, Tspan12, Stx5, Psma2, Dhrs11, Decr1, Cth, Mrpl15, Chchd3, Ppp1r1a, Psmc2, Hsd17b10, Man2c1, Dnpep,
Fmc1, Ltap1, Banf1, Fahd2a, Nptxr, Plin3, Pecr, Wdr13, Sirt7, Bkgd, Uqcrc2, Fbxo22, Emc2, Anxa1, Atp5mc2, Fbxo9, Sostdc1, Plpbp, Ssc4d, Rbis, Pfdn5, Mgat4b, Trappc6a, Tmlhe, Luc7l2,
Psme1, Mtmr6, Atp5mc1, Pnpt1, Pc, Klc4, Trpm7, Krcc1, Dync1i2, Mmp2, Odc1, Klk1b3, Aldh6a1, Tspan3, Tmem134, Anpep, Ephx2, Gbe1, Ndfip1, Slc25a30, Rbbp7, Fxyd2, Ppp1r36, Cryz, LOC690109,
Thap3, Bpnt1, Cycs, Auh, Mrps30, Acp2, Acadl, Rps7-ps20, Hikeshi, Ppfia4, Mgst1, Suclg1, RGD1564906, Cct2, Cenatac, Yrdc, Atp5f1a, Tmem11, Abhd14a, Txndc12, Hnrnpk, Hmgn3, Smagp, Atp1b1, Timm10,
Glul, Ankmy2, Chmp5, Gc, Cox7b, Nedd8, Rsl1d1, Hdip1, Sars1, Pyroxd2, Cmpk1, Emc3, Pacsin2, Thnsl2, Cnot10, Hnmt, Urod, Mrpl16, Gclc, Ddx50, Pah, Slc3a1, Nudt4, Prodh1, Acsl4,
Irf7, Agxt2, Atp6v0b, Hspa8, Uqcrh, Ywhae, Abcb6, Ciao2a, Gnpnat1, Rps17, Emb, Ndufv2, Glrx3, Pacc1, Psmb7, Selenow, Ran, Ostf1, Ahcy, Atp5f1c, Ggh, Emc10, Pdcd6ip, Use1, Dusp11,
Papss1, Mrps7, Brox, Sult1c2a, Nlgn2, Mpc1, Rbm39, Mccc1, Tgoln2, Uba2, Glod5, Arl6ip5, Rps3a, LOC103690178, Ankrd10, Sar1b, Upb1, Pfdn1, Mcee, G3bp2, Snrnp27, Fam76a, Timm21, UGT1A6, Cdo1,
Tmem50a, Lyplal1, Ctsf, Mrpl9, Pcca, Rpl39, Rpl35a, Gdi2, Zfp638, Defb1, Snn, Laptm4b, Mrpl53, Tmem14c, Hadhb, Fmo3, Ntmt1, Rab29, Thtpa, Ndufb8, Mtmr11, Vegfa, Selenof, Acy1, Ivd,
Uso1, As3mt, Afg3l2, Hmgb1, Pmpca, Gnmt, Crb3, Tcp1, Pnp, Nptn, Pgcka1, B3galnt1, Col4a5, Aadat, Itm2c, Umod, Acaa2, Osgin1, Cope, Zdhhc16, Echdc2, Tmem150a, Tacr1, Txn1

Down-regulated or lower (301):
Lamtor1, Lamp1, Cyp2e1, Lgals3bp, Btf3, Cyb5a, Gabarap, Tuba1b, Copz1, Shmt2, Slc25a3, Slc22a5, Srsf5, Sumo3, Plekhb2, Snx3, Wdfy1, Slc27a2, Pabir1, Pttg1ip, Ddc, Msmo1, Cbs, Hmgn1, Dpp4,
Ccng1, Cib1, Atrnl1, Ppp2ca, Micos10, LOC100910973, Rpl29, Npc2, Echs1, Ybx1, Rps6, Rps20, Glb1, Bmal1, Tgm2, Psmd2, Psat1, Echdc1, Bckdk, Abca2, Dynll1, Fth1, Espn, Palm2akap2, Canx,
Myh9, Slc29a3, Plpp3, Igsf11, Ndufs7, Cryab, Taldo1, Ranbp1, Kiaa1191, Igfbp3, Fh, Slc22a1, C13h1orf115, Oxa1l, Acsm2, Klf9, Rraga, Usp14, Hspa5, Psma1, Ctsh, Mrpl17, Mbd3, Psmg1, Tpm4,
Wbp1l, Lrp2, Cops9, Sec11a, Ak3, Cfl1, Rack1, Lamtor2, Scnm1, Irf2bpl, Folr1, Plau, Slc16a1, Anp32a, Ethe1, Fads1, Immt, C19h1orf198, Mgp, Cxxc5, Ap2m1, Serp1, Rpl6, Ndufa5, Coprs,
Ldha, Atp6ap2, Tpcn1, Perp, Tst, Sod1, Cela1, Rarres2, PTHR1, Bex3, Fos, Nat8f3, Stard7, Tatdn2, Trim28, Eef2, Tmed10, Copb2, Slc37a4, Slc7a12, Cisd3, Slc25a10, Idh3g, Trappc1, Rpl10a,
Hcfc1r1, Csrp1, Ldhb, Adi1, Ccn2, Tsc22d4, Apcs, Rpl23, Furin, Cux1-ps1, Btg2, Krt7, Mrps16, Ccdc47, Tbce, Fahd1, Rpl10, Sgta, Tardbp, Hmga2, Kdelr1, Puf60, Spop, Tsc22d1, Hspe1,
Gpx3, Degs1, RGD1561181, Mtarc2, Prxl2b, Stat3, Spp2, Zeb1, Txnip, Rin2, Rpl32, Apoe, Cuta, Brd2, Rnf5, Tmbim6, Slc22a12, Gstt3, Aspa, Srrm2, Slc22a18, Kank1, Tff3, Pck1, Ctbp1,
Ces1c, Rbp1, Dcxr, Msrb1, Fbln5, Mrfap1, Dgkg, Nedd4, Pgam1, Dusp7, Dram2, Ppp2r1b, Col6a1, Copg1, Pdzk1ip1, Ca2, Vdac2, Mrps18a, Maf, Nherf1, Thap4, Igfbp5, Cltrn, Rps19, Lypla2,
Prodh2, Pdia3, Calm3, Plac8, Pnrc1, Akr1b1, Clpx, Psma4, Tpt1, Vdac3, Tubb5, G6pc1, Swi5, Ndufb11, Pgrmc1, Ndufaf8, Rab11b, Ndrg1, Bsg, Ndufa3, Coa5, Ptgds, Rtl8a, Slc22a2, Stmp1,
Crtap, Dpp7, Camk2n1, Rnf10, Pgk1, Mpst, Kcna2, Id2, Epcam, Atp5po, Vps29, Stmn1, Atp5f1d, Abhd14b, Slc3a2, Slc4a4, Ninj1, Atp2b1, Comt, Anapc5, Dmac1, Dio1, Abhd17c, Fam20c, Akr1a1,
Atp6v1f, Dohh, Cd74, Acadm, Khk, Kmt5a, Zfp36l1, Zfp36, Slc6a8, Glmp, Nrep, Rpl12, Cotl1, Usp5, Dao, Prph, Cd63, Acta2, Gatm, Cxcl12, S100a4, Lrpap1, Cyp51, Cp, Sparc,
Wbp2, Slc7a7, Eif5b-ps1, Atp5pb, Pts, Ndufb5, Ndufb10, Cxcl16, Smpd1, Ctsl, Rps11, Col4a1, Atp6v0e2, Cox5a, Gadd45a, RT1-Da, Pdk2, Psph, Selenop, Ltbp4, Hsbp1, Fbp1, Nfib, Nme1, Tagln,
Calml4
